Gene set: Sapanisertib_NCI-H23
Species: Homo sapiens
Database: Harmonizome dataset Tahoe Therapeutics Tahoe 100M Perturbation Atlas
Description: Sapanisertib perturbation in NCI-H23 cell line (Tahoe Therapeutics)
Set type: drug perturbation
Association: gene-drug perturbation associations by differential expression of gene following drug perturbation
Measurement: gene expression by RNA-seq

Increased expression (100):
AKAP12, GAPDH, EEF2, ERRFI1, ERO1A, VIM, YBX3, KPNA4, THSD4, MCL1, EGR1, ITGA2, ACTG1, OSMR, EEF1A1, EXT1, HIVEP2, POTEF, ELL2, KTN1, HERC4, KRT18, GRAMD1B, HMGA2, TM4SF1,
SVIL, STC1, TXNRD1, AFF3, DCBLD2, RPS27, IGF2, HOMER1, PITPNC1, FMNL2, HNRNPA1, RPLP0, SNX9, MMP12, BNIP3L, VMP1, RPS8, SEMA3C, MACF1, MYO10, YWHAZ, ZFAND3, RACK1, FTH1, RAB7A,
ITGB1, ACTN1, RPS6, EIF4G2, JMJD1C, RICTOR, RPS4X, PHLDB2, TPM3, CDCP1, RPL37, IGF1R, PYGL, ARPC2, EGFR, PTPN12, DSPP, TPM4, GBE1, MSN, DOCK5, PHLDA1, HLA-B, ATP11A, EIF2AK2,
SMURF2, AKT3, CDK17, ANXA5, NRG1, MDGA2, EIF4G3, DNAJA1, DCLK1, SRGAP1, NT5E, RPL35A, ATP13A3, CHIC2, RPS3, RPL11, ANO6, HSPA8, RPL8, IPO7, CD44, RPS19, RPS14, TFPI, RPL5

Decreased expression (100):
- HNRNPA2B1 (heterogeneous nuclear ribonucleoprotein A2/B1)
- PTMA (prothymosin alpha)
- RAD51B (RAD51 paralog B)
- HSPA5 (heat shock protein family A (Hsp70) member 5)
- TFPI2 (tissue factor pathway inhibitor 2)
- RRM2 (ribonucleotide reductase regulatory subunit M2)
- SMC4 (structural maintenance of chromosomes 4)
- TOP2A (DNA topoisomerase II alpha)
- PRELID2 (PRELI domain containing 2)
- UBC (ubiquitin C)
- EML4 (EMAP like 4)
- WWOX (WW domain containing oxidoreductase)
- CAMKMT (calmodulin-lysine N-methyltransferase)
- H1-0 (H1.0 linker histone)
- GPHN (gephyrin)
- NUCKS1 (nuclear casein kinase and cyclin dependent kinase substrate 1)
- HSP90B1 (heat shock protein 90 beta family member 1)
- RBM25 (RNA binding motif protein 25)
- RBM39 (RNA binding motif protein 39)
- PDE4D (phosphodiesterase 4D)
- LUC7L3 (LUC7 like 3 pre-mRNA splicing factor)
- ANKRD36C (ankyrin repeat domain 36C)
- RPS27A (ribosomal protein S27a)
- HNRNPH1 (heterogeneous nuclear ribonucleoprotein H1)
- OGA (O-GlcNAcase)
- ATP1B3 (ATPase Na+/K+ transporting subunit beta 3)
- SYNE2 (spectrin repeat containing nuclear envelope protein 2)
- PNISR (PNN interacting serine and arginine rich protein)
- DNAJC5 (DnaJ heat shock protein family (Hsp40) member C5)
- LRPPRC (leucine rich pentatricopeptide repeat containing)
- ANP32E (acidic nuclear phosphoprotein 32 family member E)
- SMCHD1 (structural maintenance of chromosomes flexible hinge domain containing 1)
- PHIP (PHIP subunit of CUL4-Ring ligase complex)
- TAS2R14 (taste 2 receptor member 14)
- CEP192 (centrosomal protein 192)
- ERC1 (ELKS/RAB6-interacting/CAST family member 1)
- ANKRD36 (ankyrin repeat domain 36)
- ZNF638 (zinc finger protein 638)
- THOC2 (THO complex subunit 2)
- TAF1D (TATA-box binding protein associated factor, RNA polymerase I subunit D)
- XPOT (exportin for tRNA)
- PRRC2C (proline rich coiled-coil 2C)
- CSE1L (chromosome segregation 1 like)
- PDIA4 (protein disulfide isomerase family A member 4)
- NASP (nuclear autoantigenic sperm protein)
- ANKRD12 (ankyrin repeat domain 12)
- NCOR1 (nuclear receptor corepressor 1)
- PDE10A (phosphodiesterase 10A)
- EIF5B (eukaryotic translation initiation factor 5B)
- PPP2R5E (protein phosphatase 2 regulatory subunit B'epsilon)
- AEBP2 (AE binding protein 2)
- ARL6IP1 (ARL6 interacting reticulophagy regulator 1)
- NCOA7 (nuclear receptor coactivator 7)
- RFC3 (replication factor C subunit 3)
- DIAPH3 (diaphanous related formin 3)
- WDPCP (WD repeat containing planar cell polarity effector)
- HNRNPC (heterogeneous nuclear ribonucleoprotein C)
- R3HDM1 (R3H domain containing 1)
- PPFIA1 (PPFI scaffold protein A1)
- NCAPD2 (non-SMC condensin I complex subunit D2)
- KHDC4 (KH domain containing 4, pre-mRNA splicing factor)
- SRSF7 (serine and arginine rich splicing factor 7)
- ADGRG6 (adhesion G protein-coupled receptor G6)
- FAF1 (Fas associated factor 1)
- NSD2 (nuclear receptor binding SET domain protein 2)
- XPO1 (exportin 1)
- CCND2 (cyclin D2)
- POLR2A (RNA polymerase II subunit A)
- NR6A1 (nuclear receptor subfamily 6 group A member 1)
- SRRM1 (serine and arginine repetitive matrix 1)
- ANLN (anillin, actin binding protein)
- FOXJ3 (forkhead box J3)
- PNN (pinin, desmosome associated protein)
- DENND1A (DENN domain containing 1A)
- ANKRD36B (ankyrin repeat domain 36B)
- ANKHD1 (ankyrin repeat and KH domain containing 1)
- PA2G4 (proliferation-associated 2G4)
- HELLS (helicase, lymphoid specific)
- KIAA1328 (KIAA1328)
- ARHGEF10 (Rho guanine nucleotide exchange factor 10)
- BIRC6 (baculoviral IAP repeat containing 6)
- SDK1 (sidekick cell adhesion molecule 1)
- USP34 (ubiquitin specific peptidase 34)
- TLK1 (tousled like kinase 1)
- CDC27 (cell division cycle 27)
- SRSF11 (serine and arginine rich splicing factor 11)
- KDM4B (lysine demethylase 4B)
- EFNA5 (ephrin A5)
- PTEN (phosphatase and tensin homolog)
- TMEM165 (transmembrane protein 165)
- CCDC88A (coiled-coil and HOOK domain protein 88A)
- MTF2 (metal response element binding transcription factor 2)
- EIF2AK3 (eukaryotic translation initiation factor 2 alpha kinase 3)
- HNRNPD (heterogeneous nuclear ribonucleoprotein D)
- BLTP2 (bridge-like lipid transfer protein family member 2)
- MNAT1 (MNAT1 component of CDK activating kinase)
- NFIA (nuclear factor I A)
- MARS1 (methionyl-tRNA synthetase 1)
- SAMD4A (sterile alpha motif domain containing 4A)
- NCAPG2 (non-SMC condensin II complex subunit G2)
